Gene list: GSE151782_6_v_5_aim2_mouse
Species: Mus musculus (genes given as human orthologs)
Database: Harmonizome dataset RummaGEO Gene Perturbation Signatures
Description: wt 6h strain background c57bl6 /variation stimulation anti cd3/cd28 spleen cd4+ cells vs aim2 / 24h strain background c57bl6 /variation stimulation anti cd3/cd28 spleen cd4+ cells ko (RummaGEO, )
Study: GSE151782
Link: https://rummageo.com/term-search?q=GSE151782
Set type: gene perturbation
Association: gene-gene perturbation associations by differential expression of genes across RNA-seq samples from NCBI GEO
Measurement: gene expression by RNA-seq

Increased expression (1400):
E2F1, BUB1, CDCA8, TIMP3, RRM2, IQGAP3, ACD, ARRB2, UMAD1, HDAC8, BOLA3, DYNLL2, PHF7, RAD1, PLOD3, POLE3, C19orf44, PDLIM7, LSM3, DCLRE1A, PSMG3, THY1, NDUFA10, KNSTRN, UBE2V2,
SNU13, TMEM129, UQCR11, LMAN1, RFNG, BNIP1, RAD51AP1, PRDX4, ENAM, WEE1, POLE2, SRP19, CDCA3, PGAP2, HNRNPAB, LNPK, SAE1, ESPL1, IDH3A, EXOSC9, TSSC4, CHCHD3, ETHE1, CBX3, PSMB3,
CNTROB, MYO1A, ALG6, CLSPN, CCND3, ANKLE1, TDP1, MRPS22, TMED3, UFC1, NDUFAF2, LIAS, PSMA6, CCAR1, RFC4, USP14, ARPC4, POLR1C, GPR33, XKR5, CENPA, BORCS7, MRPL11, CIP2A, PARP2,
CCDC62, MEAF6, HMGB2, PADI3, RACGAP1, CCNB2, LSM2, NSL1, MYBL1, CBX5, PMM1, RPF2, TPX2, PSMA5, TSLIG1, DERA, KIF14, MTFR2, SLC25A39, CD52, EXOSC3, BUD31, CCT6A, POLE, CDC20,
RECQL4, MID1IP1, ALDH9A1, SFXN1, PHYKPL, MRPL44, TFB1M, CCHCR1, SPC24, TUBB, AIMP1, CTSD, AMDHD2, ST3GAL3, KEAP1, P4HA2, NABP2, PSMA1, ABHD17C, ATAD2, SLC33A2, VMA12, ARHGAP9, DLK2, MAP4,
PLA2G4C, RAD54L, HAUS7, DCPS, TBC1D19, PIK3R2, PAQR4, RTN3, ALYREF, TM4SF5, EXOSC1, ANKRD31, HMMR, CCNA2, RNASEH2A, HNRNPA1, MNS1, ASDURF, GATB, CEP15, PTGR2, OARD1, TMX1, GLTP, CEP43,
CENPM, LAMTOR3, PODXL, SACK1D, TMEM70, APEX2, NUCKS1, CFAP20, NINJ1, CRYZ, CKAP2, RND1, VRK1, KIF2C, LIN9, METRN, NUP62, STAU2, ASH2L, POLA1, RMND1, NET1, ZC4H2, BLVRA, FARS2,
YWHAH, PLEKHG4, ZCCHC9, XRCC2, SLC25A10, DUT, FUS, TBC1D7, TMEM107, SFXN4, C2CD2L, EMG1, RCC2, NXT1, KASH5, HAT1, NUDT2, HPF1, BUD23, CPTP, NDUFAF7, HELQ, TNNI1, DIPK1B, CENPI,
POLR2C, DNAJC9, TMEM97, CCDC163, SLC25A4, ACAA2, NKD2, TXN, HSPD1, GON7, TIMELESS, TST, ADAM15, ETFB, CEP152, MRPL58, MRPL1, AAAS, SLC25A17, VPS25, ACOT13, FANCG, GAPDH, SIVA1, SOWAHC,
CDIN1, NT5C, DPAGT1, TTC9C, MCM2, NUDCD2, DDT, ELOF1, NLGN2, MRPL4, NASP, SAMD1, ARHGAP19, DHCR7, DPH3, PIH1D2, WWOX, SIGIRR, GTF2H5, CETN3, FAM216A, MGME1, APOO, CCDC69, HRAS,
CDK1, COMMD10, PDZD11, COXFA4, TOE1, SYNGR1, GTF2H1, TICRR, GINS3, ANAPC5, PPA2, ZNHIT1, ZNF512, WDHD1, ATP5PO, HEMK1, MRPL55, TMEM25, MTRES1, ANP32B, GHDC, MTG1, BCAT2, CACYBP, HMGB1,
PFKM, FGF2, COX11, BCKDK, PDIA5, CMC2, TMX2, UBE2C, CPPED1, RILPL2, MRPS31, INCENP, OTULIN, GPAA1, CBLC, MRPS17, PTDSS2, EIF2S2, UCHL1, ANKRD54, SEPHS2, ENGASE, EIF3I, GSTZ1, ERCC6L,
CENPF, POP4, FANCD2, DSN1, BIRC5, ARFIP2, ITPA, SNRPA1, IFT74, TMCO1, SNRPC, POLQ, DARS2, SCLT1, AFP, H2AC4, SGO1, NDUFS8, MAD2L1, CEP72, RPA3, OLA1, HINT1, CYB5B, NMNAT1,
DRC4, GTF2E2, WDR73, CDR2, CPOX, RASSF7, NTPCR, PA2G4, OBI1, LYPD1, ARL6, PRKCA, OIP5, MLF2, GTF2B, CEP89, CCDC25, PTPRS, AP1S1, SDHD, NME7, SOD1, MYCBP, MRPL16, SAAL1,
NCAPD2, CIAO2A, MRPL40, ACAP3, DSCC1, HPRT1, CHAF1A, EGFL7, SNX5, BUB3, SLC75A1, GTSE1, COX4I1, PCBD2, TIMM17A, SLC39A8, MRPL20, SLC4A11, RAD51, NDUFB8, PHF10, MRPL12, RTCA, ABCG2, TADA2A,
GFM2, ANAPC15, PRELID3B, PSMD5, SRD5A1, DYNC2I2, BCL2L12, NT5C2, MRM2, ORC6, SKA2, TIMM50, NOSIP, CIBAR1, TARBP2, GALNT12, GSS, COMMD1, SKP2, TYMS, HMBS, WRNIP1, LACTB2, CCDC77, HSD17B10,
CENPS, FAM111A, BLM, SCRN3, NEIL3, SS18L2, MELK, OMA1, GCAT, ANGPTL4, COQ7, MAOA, TOR1A, APOBEC3H, DRC1, HASPIN, TMEM242, SIPA1, DCTN3, UQCR10, CBR1, ANAPC11, FHL3, ARMC1, SLC25A16,
ELOC, PRDX1, WDR90, GOLT1B, KCNJ9, P2RY1, CDC45, NT5C3B, EXOSC8, NANS, MSRB1, PTRH2, SOX12, PSIP1, DNAAF10, TRMT2A, TXNRD2, RXRA, POLR2D, UBAC1, CDK4, PRKACA, HAX1, ERCC8, GINS1,
SERHL2, HSPA14, KYAT3, MRPL22, HIBCH, HNRNPU, HADH, TUSC1, SLC7A3, TCF19, ABHD17A, PPIL3, MED9, CKAP2L, ODAD3, POLL, MCCC2, N4BP3, SUCLG2, BATF3, NUDT9, PSPH, POLR2J, AGFG2, DTYMK,
PKN3, ROGDI, SYN1, MAN2A2, CISD1, ITPRIPL1, RUMY1, LMNB1, KIF22, AVEN, PFKFB1, AUH, DCTD, PSMC6, IL12RB1, SMO, SPC25, ESCO2, PNP, STRA6, DLAT, INO80E, ERH, WDR35, ECI1,
MRPL28, FBXO22, RWDD1, RHNO1, DYM, MICOS10, FGFR1OP2, CEP83, MRPL27, ZDHHC16, MBD4, TOP2A, RPUSD1, LANCL2, ERG28, AKR1A1, LTA4H, TMEM238, DIAPH3, MRPS10, NOL7, ECSIT, BORA, PPIH, ALPK2,
MRPL51, DNA2, PDHX, MCM7, CENPH, CDC25C, PLK4, TAF5, GSR, TMEM138, HNRNPL, LARP1B, HIPK4, TIMM22, LAMTOR5, DAP3, STK39, MIX23, PLP2, MCRIP2, EEF1AKMT3, CBX6, HSPB7, ELP5, ARHGDIG,
DTNBP1, ATP5MC3, ELP4, PGAM1, BORCS5, HELLS, AARSD1, C1orf159, JPT1, ELP6, VDAC1, IMPA1, BAG2, AJM1, COLQ, YBX3, PSMD8, ATP5F1C, GINS4, XRCC1, DTD1, SFI1, ARPC1A, CBX1, LRR1,
CHAF1B, MFSD12, SLC9A5, RIDA, PDSS1, PDCD1LG2, ALDOA, UBLCP1, PTPA, NUP85, KIF23, CIT, DUS3L, UNC13D, TSPAN4, B9D1, BARD1, EXOSC2, BRI3BP, TRIM66, SLC25A19, MRPL46, SREK1, CHURC1, IGSF8,
SYCE2, ETFA, PRDX3, SYNGR2, ARHGEF2, MARCKSL1, BRCC3, COX5B, SUMO3, EIF2B4, TSLIG3B, ASF1B, AJUBA, PGK1, HEXD, SPDL1, PSMC3, DCAF4, HNRNPH1, PASK, CCDC40, PRC1, CENPW, CALM3, BCAP29,
PHF5A, MDH1, CST7, RBM14, F2RL3, RCC1, MTX2, TMEM250, SET, DENR, DNAAF2, EDEM2, BCL2L1, MTCH2, KXD1, LYAR, EME1, CYRIB, BEX3, HK2, EIF4EBP1, DNAJC2, NAA10, NSMCE2, ATAD5,
MORF4L2, AURKA, CALM1, SMC2, XNDC1N, ANAPC10, ALDH7A1, OXCT1, ABHD14A, PKN1, ZNF692, POLB, FIGNL1, NDUFA8, NONO, GMNN, RNASEH2B, PHPT1, APIP, MED18, ANP32A, CEP44, C4orf46, GUF1, DEF8,
SLF1, MINDY3, REPIN1, MRPL41, CHEK1, TUBA1B, IRAK1BP1, CENPX, ADA, YBEY, TROAP, ADH4, COASY, R3HDM4, PCLAF, SDHB, CCDC50, SLC1A2, MAPRE2, C4orf33, E2F7, AKIP1, HAUS5, UBXN8, TACC3,
ENTPD3, UBE2M, NUDT19, TMEM216, FH, CCZ1, MMS22L, CD200, MRPL35, ACSF3, PRR11, CHSY1, PRIM2, IFT38, SMARCB1, SKA3, RAPSN, PRPF31, ATG9B, SAR1B, KLHDC10, DYNC2I1, CASP7, YBX1, ATP23,
MTBP, HIRIP3, PCNA, SNRNP25, MRPL42, MTHFD2, CRYL1, SUMF2, PRPS2, IDI1, GTF2H3, TMEM109, SGO2, KNL1, SLC25A13, VDAC2, DTL, MED27, ZGRF1, AUNIP, MRPL48, CCT8, TECR, TESMIN, EBP,
DLD, HMGN2, SIGLEC1, MRPL14, NCF1, TIPIN, DESI1, PSMC5, NDUFC1, BRCA2, PLK1, PHB2, HDAC10, MRPL10, ERG, ZNF446, EHMT2, ARL6IP4, NLN, DBF4, NENF, MIS18A, TDP2, TEX30, IRAG2,
PPWD1, GALK2, STIL, TAGLN2, PTPN7, NCAPH, DHFR, CISD3, COPRS, MRPS15, CENPP, TRAIP, METTL15, SUV39H1, SRSF4, RFC2, SUGT1, ENAH, KDELR1, SKA1, ZNF367, RHEBL1, EEF1AKMT2, FDPS, MLF1,
APLF, NDUFAF6, MRPL43, ZC3H8, MRPL2, NT5M, DPH5, GINS2, CDCA2, SEPTIN2, ENKD1, PSMD9, IGBP1, GJA10, NDUFV1, NMRAL1, HTRA2, PDIA4, SPPL2B, SYNGR4, UNG, CKS1B, AURKB, HIKESHI, PWWP3A,
PMVK, MAZ, NUP35, SPAG7, MMGT1, C9orf85, SLC25A1, DCLRE1B, CCNB1, UHRF1, LDHA, MTCH1, ALDH16A1, ORC5, PRADC1, TERT, POGLUT2, RSRC1, PIH1D1, SPATA24, TXNL1, GLO1, HAUS8, SDF2L1, WDR53,
TPI1, CCDC14, KIF11, PCCB, LAGE3, H3C13, PKMYT1, MRPL13, NAT9, CDC6, RFC1, FANCA, SLC43A3, VKORC1, NANOG, IRF8, RPP40, MCM4, SANBR, BBS5, DRG1, HNRNPK, VTA1, NIPSNAP1, MTX1,
POC1A, MRPS16, PFDN1, OLFML2A, POLR2G, CHTF18, XRCC5, NUDT1, CEP55, FDFT1, AMPD2, PTGIR, MRPS26, MRPS9, CLYBL, CCNE2, SH3BP1, NAA16, SMIM33, CENPQ, FABP5, PMF1, INTS13, PAOX, SF3A3,
CPSF4, YWHAB, PBK, DNAL4, FXN, BPHL, TREX1, KIF20B, GEMIN6, HAUS4, TOPBP1, AKR7A2, RANBP1, CENPU, SRRT, SPATA7, LRRC40, IL24, FASTKD3, FDXR, UBE2L3, VCF2, RPP38, PPT2, GPX1,
ENO3, PGP, TUBE1, ZRANB3, SLC25A11, FBXO5, LIG1, NUP42, CTDSPL, SEMA6B, NDC80, GNPDA1, ALOX12B, NUDT8, ANKRD9, NPHP1, CENPK, TAF12, IDH2, ACOT7, MRPL39, GTPBP10, SNRNP40, PIM2, TFDP1,
EXO1, KNTC1, REEP4, THG1L, YWHAE, ASRGL1, NELFE, EFHD2, CMSS1, DPCD, SNRPD3, UXS1, RFC3, LZTR1, DLST, GDE1, EMC8, SH3GLB2, H1-4, MCM3, DPY19L1, TRIP13, MRPL18, COPS5, DUSP19,
CUTC, RSU1, CALR3, C11orf98, MSH3, C8orf76, ALDH1A3, MRPL45, CDH15, ATP5PF, CIB1, PLEKHA3, SELENOH, MCUB, PXMP2, SFR1, SLC13A3, KDM8, BUB1B, E2F3, FKBP3, MCM10, MASTL, MAP4K1, EIF2A,
SPTSSA, MVB12A, HROB, COMMD9, CUTA, HDDC2, RTEL1, CDCA5, MRPS7, PSMB7, SLC25A46, COQ9, MVK, CCNE1, ERI3, TIMM44, SMIM20, COX5A, ILF2, BRIX1, ATP5MC2, SNRPD2, PTER, MRPS11, NDUFS2,
PKIG, TIMCC, RABL2B, BRMS1L, FEN1, PDAP1, PIP4P2, SMPD4, MAD2L1BP, NTHL1, CINP, RNF227, GTF3A, H3C1, EEF1D, MRPL33, GEMIN8, TUBD1, TCF3, CTH, CCNF, CHCHD6, NUP88, ACP1, CCDC83,
UPF3B, ALG8, GPN1, KIF18A, CDK8, NDUFS6, SLC25A40, DMWD, CD226, DPY30, PPP5C, CYP51A1, TARS3, SGTA, CHEK2, SHCBP1, THOC3, CWC27, NPM1, SSNA1, NDUFAF1, C15orf40, KIF15, OSGEP, GSTT4,
DRC8, ASCC1, INTS11, GZMB, PTCD3, NCAPG2, DEK, BCL6B, PSMB2, DDX20, NDUFB9, ST14, PI4K2B, RMI2, MKI67, RTN4IP1, CHCHD10, CPD, RPL22L1, GEN1, CCNH, PSMB6, NUP37, GORASP1, HARS1,
ZNF706, SSX2IP, NOC4L, PSMG1, CBY1, RHOT2, KPNA2, CRIP2, DRC9, SRSF3, TMPO, NAA38, NUP93, TEDC1, SLCO4A1, TK1, PHF14, IFI30, MMADHC, TAMM41, LRP8, NDUFB10, ENOPH1, IFT27, C6orf89,
RNASEH1, NCAPG, ZBTB12, FAAP20, RHBDD3, ODF2L, PPIL1, NDUFAF5, NXN, NFU1, SEPHS1, LAD1, ZSCAN12, MCM5, PLXND1, CFAP298, NUDT5, SLBP, SRSF1, STOML2, MRPS28, NT5DC2, BACC1, WDR62, TKT,
MOSPD3, UQCRFS1, MSTO1, COPZ1, RBFA, GEMIN2, NFATC2IP, PDHB, MYEF2, KIF4A, ZMYM1, EEF1E1, PPP1R8, STMN1, NSMCE4A, FRA10AC1, ORC1, TUBB4B, RBBP8, CENPE, NUDC, DBI, DENND5B, TICAM2, MTFP1,
CARS2, HAUS1, GPX4, RAD51B, ZFYVE19, NME6, RNFT1, LRFN1, NME4, AGA, ATOX1, PARPBP, CKS2, RBMX2, MRNIP, NEK2, BSCL2, POLR3K, MRPL34, CDC7, ABCD3, SCPEP1, COMT, SPAG5, CSNK2B,
E2F2, DEPDC1B, EXOSC7, IFT57, DYNLT2, CALM2, UBE2T, SDR42E1, PGBD1, ORC2, PPID, TPRKB, MCM8, RFC5, HDGF, NUF2, EZH2, GYG1, TEDC2, CENPV, QRSL1, FANCL, CCDC57, MIS18BP1, NRM,
MYBL2, ORC3, BAD, CDC26, SASS6, NMNAT3, CNNM1, TFDP2, TGDS, GET3, NUSAP1, POLD3, PSMC4, TAF11, FDX1, BRCA1, NUDT14, ZNF7, BAK1, TPM1, DNPH1, RRM1, USP46, ABHD15, FAM151B,
CKB, ATIC, CRABP2, DLGAP5, ZNF428, PALB2, DCK, H1-5, GALK1, GMDS, COQ3, MPHOSPH6, CEP76, UROD, ALG13, PRDX2, CFAP77, ZNF414, PSMC3IP, C16orf90, PSMD13, UCHL5, TBCCD1, C5orf63, OXSR1,
H2AZ1, FANCB, CRYAA, RNPEP, CDKN2D, POLD1, RPA2, BCL7A, GRSF1, RAB15, ALAD, ADISSP, PBDC1, PRIM1, CHCHD5, TRA2B, AK2, RABEPK, NDUFB5, CHN2, FANCE, FADS1, SNF8, TUBA1C, XYLB,
PSAT1, DCTPP1, LDHB, ARHGAP11A, CENPO, EIF2D, NAP1L1, CCDC34, EIF2B1, SPEF1, CGRRF1, TONSL, MRPS2, PSMB4, UBE3D, LPCAT4, PYCR2, E2F8, VDAC3, ITGB3BP, HDAC1, UCHL3, DPM2, SLC37A4, MNAT1,
ACY1, TTK, U2AF1, CENPN, PRELID1, ASNS, P3H3, SLC25A3, MRPL49, KIF20A, GNB5, TMEM35A, COPS2, GCDH, RAD54B, PSMD6, KIF18B, CDC25A, CEP57, ADI1, ZNF280B, SAPCD2, CDCA7L, MXD3, MTF2,
NEFH, ARPC5L, RAC2, ECHDC1, CEP131, CDCA7, RSL1D1, NDUFA9, ANLN, MND1, OSTN, PIDD1, CDK2AP1, CENPL, UFSP2, CEP78, DTD2, ACAT1, PIF1, CSTPP1, DDIAS, TSFM, ATP6V0E2, NOA1, TNK2,
GNB2, XPO1, PHGDH, POLA2, TRAPPC1, NECAB3, SIRT2, LINGO3, BSPRY, MVD, LHPP, FBXO48, MED30, FOXM1, TASL, CDK2, NDC1, SSBP1, CDC123, ZWILCH, RPP30, XTBD1, TRIM6, SAXO6, ATP5PB

Decreased expression (1005):
NR4A2, SLC29A3, PHF1, RPS27A, UTRN, NT5DC3, KANSL3, KDM6A, ARAP2, ULK1, VSIR, CD40LG, SYNJ1, ZMYND11, TTC5, IRF2, MYLIP, SLC26A6, SELENOO, IP6K1, TPRG1L, STAU1, TNF, EGR3, TAB2,
ZBTB21, KMT5B, DCP1B, TOB1, NLK, TMEM127, FAM107B, DMTF1, SQSTM1, PHF20L1, PKD1, RELCH, TRIM33, SEMA7A, DDIT4, ANKH, HERC3, AMFR, CAST, TRAF3IP3, PPP1R3E, NFKBID, KDM4B, USP40, ICE1,
SLC35D2, CSNK1G1, IKBKE, HIC1, SULT6B1, ARIH2, NKTR, IFNGR1, GOLGB1, C21orf91, CEP350, GIGYF1, SPRED1, SNX20, GCH1, EVPL, CR1L, UBE2Q2, PCNX1, NCSTN, FAM114A2, SHC1, RAB11FIP2, CREBL2, MLLT10,
MAP3K1, ZNF777, DNAJB9, ZC3HAV1, SNRK, EZH1, FOXP4, TBC1D17, RNF19B, IL2RG, SYTL2, WSB2, PCMTD2, ORAI1, DTX3L, ANKRD11, ZNF384, MFSD6, ZNF397, DCAF5, VPS13D, CNOT12, ARHGEF18, WASL, RNF146,
SERINC1, POGK, DLGAP4, RGS2, CCDC186, SUN2, CRTC1, SESN3, STX5, MLXIP, EPM2AIP1, IL15RA, PDE4B, NIPAL2, ACBD3, NRIP1, VAMP2, RAB2B, CERS6, SPATC1, DMXL1, KREMEN1, TCP11L2, KLF13, CYP19A1,
CYP2S1, SECISBP2L, ZFX, RNF6, SNX13, TBK1, PTEN, ZBTB2, XPC, GLS, RARA, RIGI, RUFY2, PIAS1, UBAP1, NR1D2, ZNF597, HCST, TRIM13, RHOF, TAFAZZIN, BLCAP, C11orf68, PEX5, RETREG1,
USP6NL, TMEM63B, TEF, ADORA2A, PTTG1IP, TMC8, CCNG1, MADD, CAPN15, SLC41A1, OSBPL9, GPR174, RNF149, C6orf120, ZNF346, WIPF2, SPRY1, BRWD1, BCAS3, BLTP3B, TNRC6B, ARHGEF3, SGMS1, ZHX2, LRCH1,
MARCHF7, C6orf62, FNBP4, BMAL1, NFRKB, SLC35A5, HERPUD2, ARID3B, ADIPOR2, TBC1D20, CTSO, SKAP1, KDM5B, PRKCQ, FNDC3A, LRCH3, TMF1, ZFAND3, STIM2, PLEKHA1, ATP9B, CHD7, MMD, ZER1, ZNRF2,
GCC1, TSPAN14, KLHL24, PHC3, PDP1, SARDH, DVL3, MOB1A, MECP2, SYVN1, FCHSD1, CACUL1, NLRC5, FOXP1, SEC16A, SWSAP1, CABLES2, SNX33, FAM13B, HOMER1, DNAI7, SMG1, ULK3, ITGB3, ANKRD44,
GTPBP8, IRGQ, ARL4C, ITPKC, ZEB1, NXF1, MIB2, GPR183, DRAM2, SBNO1, PITPNM2, VGLL4, DIP2B, AGO3, TRIB2, TRAF1, RELA, SLC39A6, DCTN4, ROBO1, PARP12, TMEM167B, APAF1, TNRC6C, MYO9B,
PARP6, BRD10, DGKA, AMBRA1, ZNF217, S1PR1, EIF4G3, RAPGEF6, ETNK1, ZMYM2, ENSA, STK17B, HTRA3, PHF3, RNF2, KMT2E, TAF7, RAP2C, ZSCAN20, SAXO5, RFXANK, YTHDC1, FYN, AKAP13, CRY2,
TSPAN5, SH3BP2, ARF6, ITK, INO80D, CSRNP1, ARHGEF11, ETV3, EBF4, NSD3, HDAC4, ZFYVE27, ZNF608, CALCOCO1, ZSCAN26, MAP4K4, CARD6, SOS1, ZNF292, USP11, MAT2B, SKI, TMEM276, MED13L, UBASH3B,
AFTPH, SMAD5, KPNA1, CLCN6, KANSL1, RETREG3, CD53, SNX17, RUNDC1, MGAT5, RNF111, MAP2K3, RELB, MORC2, HGS, RAPGEF2, NDFIP2, SPPL2A, SEC62, NMI, TRIB1, TXK, RRAD, UST, TNKS2,
PELI1, PPP1R16B, NEURL3, PLPBP, TCN2, PER1, ERRFI1, TRIM26, CDK17, GCLC, PDLIM5, CHD2, PRKAB2, SMAD3, ARID5B, EPS15L1, CCND2, WDR26, ASIC3, HERC2, SLC30A7, USP47, CCDC88C, SH2D2A, MALT1,
PANK3, ERN1, CAMTA2, MEF2A, SGPL1, BCL10, C1GALT1, ZAP70, ARHGAP39, ERCC6, TOGARAM1, TP53INP1, PHLPP1, AMIGO1, STAT6, PRKACB, TMEM71, LTO1, STRIP1, USP27X, WDFY2, EML1, ARL5B, ZDHHC17, USP3,
MEIS3, SUGP2, CUX1, WDR97, PPP4R3B, ZBTB33, ELL, TRIM56, PARP8, VPS37C, MTURN, RASSF5, PBXIP1, KDM7A, PTPRM, RC3H2, DNAAF11, GIMAP4, RBM48, SELENOT, KDM2A, SPRYD3, SULT2B1, SLC35E2B, ABCF3,
ABTB2, CCDC28A, ZFP36L1, WDR37, ATG2A, FRYL, PNPLA7, KLHL28, ATP2B1, USP38, SMIM7, TNRC6A, MIDEAS, ZC3H12A, ITM2A, CDC42SE2, HRH1, SLC71A1, MTMR10, KLF3, NFATC1, ZSWIM4, SMAD7, CDS2, MORC3,
TSC22D2, ORAI2, UBN2, MAU2, GOLGA4, EGR2, TMEM121B, PPIL4, ATXN7L3B, E4F1, ZBTB24, SYT6, ADAMTS15, ZFP36L2, NECAP1, SPOPL, IKBKB, SLC46A3, ARRDC3, ESYT2, CDC42EP1, CD164L2, DSTYK, BRD1, CPLANE1,
PROZ, QPCT, TAF4B, UBR2, SMG7, ST6GAL1, PPP1R3C, GMEB2, PTPN23, GPR18, TGFBR2, GPR108, TRIM14, HIF1AN, ADRB2, RAB11B, DCAF11, S1PR4, SLAMF1, STX6, LMBR1L, PIM1, KDM6B, UBR1, SDCBP,
PRRC1, KBTBD2, ZNF180, SIKE1, FOXN3, UHMK1, SLC25A36, PURB, BRPF1, ZBTB7A, EME2, RICTOR, LATS1, ZFYVE1, PCF11, TMEM42, HECA, GNS, M6PR, FBRS, BROX, SF3B1, PIK3CA, ZBTB40, ATG14,
MAP2, FGD3, YPEL1, NR4A1, LRP10, MEF2D, KIDINS220, PPP1CB, MAP3K2, MAP3K5, ZBTB22, HIVEP2, EDRF1, DUSP6, RCAN3, DPY19L3, PLAGL1, AICDA, SPAG9, LGALS3BP, ABL2, OS9, TSPYL1, VOPP1, SIPA1L2,
SIK3, PRMT2, MAST3, KMT2A, ITPKB, DERL1, REST, SS18L1, KLC2, CLCN4, KDSR, ZBTB4, RAB43, FHIP2B, RASA3, PTBP3, CD274, SUSD6, B3GNT9, LEMD3, ZFHX2, SNX4, RNF19A, PLEKHM2, TFE3,
NR3C1, CDHR1, CTDSP2, PLEKHM1, CERT1, TAMALIN, SARAF, ABHD2, STARD3, NCK1, KRABD3, RAMP3, ZNF263, BET1L, TUT4, JARID2, SLC5A3, TAGAP, ZDHHC18, MED13, RPS6KA3, TAF8, TAPT1, CSNK1D, MYSM1,
FOXJ2, PRKAR1A, MIA2, B4GALNT1, RIPOR2, GABARAP, JUN, IL7R, BICRA, EXD2, TNIP2, OGT, NBR1, RPRD2, PACSIN1, PRDM15, RHOH, ZNF655, COA5, TBC1D30, CBX7, TPBGL, DOP1B, ACBD5, SENP7,
XKRX, ARHGAP12, SMAP2, TMEM106B, SMURF1, CBLB, TASOR, SLC4A2, KIF13B, BLTP1, ALKBH6, IRF9, SLC30A4, IKZF1, TNRC18, WDR44, PECAM1, TTC17, MAF1, BRAP, PRDM11, TXNRD3, TDRP, BIRC2, DNAJB4,
TNFAIP3, RESF1, GNAI3, PRR14, KHNYN, SLC9A8, DENND4A, ASXL1, DNAJB2, ANKRD13C, MAPK11, EP400, SRGN, MROH1, USP33, MAP4K3, RAB40C, RNPEPL1, GPR107, MAPK7, EML5, CD27, HIPK1, GIMAP8, TXNIP,
ZNFX1, WBP2, PTPRC, SPSB1, BCL9, ACKR5, EPC1, ADD3, LTBP1, ATRN, MSN, TNFRSF19, ATXN3, S1PR2, CHD3, KCNIP2, SLC39A3, ELF1, ITPR2, SP4, ZNF746, ZDHHC9, BTBD7, TBC1D9B, KCNH4,
PRKCH, PRDM2, ATG12, MBNL1, RABEP1, ANKIB1, CFLAR, ASAH2, LMBRD1, TAB3, AIG1, MICALL1, CHD1, ARHGAP26, CBARP, SLC37A3, ETS1, FAM234A, VRK3, RIC8A, RLF, ZNF260, VPS37A, PLEKHA5, KDM3A,
FRMD4B, DCUN1D4, PCNX3, ITSN2, MARF1, DLL3, DDX5, VCPIP1, MBD1, IFT80, ZNF236, SMAD4, RSBN1, USP22, RHBDD2, ADAR, C1orf198, TTC28, RNF13, TIPARP, IL36R, PAPOLG, ABLIM1, ZNF281, FRAT1,
TAOK1, PDE4D, RNASEL, CYLD, TSC22D3, RNF38, RNF122, ZSWIM8, SH2B3, ABCG1, MTFR1L, G0S2, SS18, NR4A3, OGA, NRBP1, EVX1, RIC1, LENG8, CYBC1, CD3E, COL18A1, ZNF740, ADPGK, CHPF2,
AFF1, FBXL5, PARP4, BAZ2A, RAB3GAP1, MYNN, LTB, SLK, MDN1, SLC35F6, BAHD1, ZFYVE16, IER5, LLGL1, GPR132, RFX5, LEMD2, SHISA5, PIK3C2A, POGLUT1, PLCXD2, TBC1D2B, BTG2, LPP, FBXL12,
FASLG, EPC2, MNT, NR1H2, ZFP36, IKZF3, WBP1L, RASA2, MBP, DUSP1, FZD5, ABI1, ARNT, TUT7, IL27RA, PCIF1, RBSN, GPRC5B, IPCEF1, MACO1, SAMHD1, GAN, PUM2, JMY, ISLR2,
SLA, NEK9, TLE3, YIPF3, HSPA4L, APLP2, PGPEP1L, RB1CC1, FBXL20, STAT5B, GRAMD4, FBXO28, SIRT1, RNF44, SIDT2, RNF103, ESCO1, PINK1, ERBIN, INPP5F, HPS3, ZBTB10, MED15, KMT2B, IL17RA,
DYRK2, MAML1, CRACDL, FOSL2, PLD3, CREBBP, HDAC9, PPP2R5A, IL6ST, SLC9A6, ZBTB26, RAB5B, FYB1, INPP1, PUM1, TRIM65, QTRT2, PER2, ZDHHC13, IP6K2, SCAF8, NIPBL, TXLNG, BRD2, PARP14,
SERTAD2, MAP3K14, SMG6, RSBN1L, SLC12A6, RBM26, DNAJC5, PPP1R15A, XRN1, SGK1, NCOA3, F2RL1, DNAAF9, CPSF7, PRRT1B, IREB2, FAM117B, ITM2B, PLEKHG2, MCTP1, TNFRSF9, PCMTD1, SON, TBC1D22B, TOR1B,
DLG1, CIC, CDK19, VEZF1, FOSB, ALG11, ARID4B, IGSF3, GOLGA1, RNF123, KMT2D, CAMK2D, SUCO, GRIPAP1, TAS1R3, NR6A1, SKIL, PIKFYVE, UBE2G1, DUSP2, IFNAR1, SPATA2L, GOSR1, KANSL1L, MARK2,
TRIP4, REL, PICALM, DGKQ, DCLRE1C, FOXO1, P4HA1, BCL2L11, GGA3, ASH1L, IST1, FAS, TNFSF8, CDC37L1, HELZ2, PALM3, GPBP1L1, GSDMD, AFMID, ZDHHC20, ARL8A, KDM3B, SBNO2, ATG16L2, ZNF518A,
PNRC2, SMUG1, ZBTB49, CHD6, CREBRF, MAP3K11, TLE4, PRKD3, SENP6, UBN1, ZNF638, KCTD21, FOS, HSD11B1, TECPR1, NACAD, GFOD1, SYAP1, LONRF1, SECISBP2, DDX17, COL17A1, PPP1R3F, MRTFA, SFT2D2,
SLAMF7, PIGV, MYCBP2, ZNF451, SPECC1L, SPNS1, KLHL26, CCNG2, BCL6, SRARP, ZSWIM6, INPP4A, MYO9A, UBL3, RANBP6, JAK1, ARHGAP35, USP32, PRICKLE3, CACNA1B, ATP8A2, ZNF652, AXIN2, CASZ1, ZSCAN2,
ZNF221, RUNX1, RAB11FIP3, SBF1, PDK2, GPATCH2L, DGKH, CRY1, C2orf68, ZNF654, SELENOP, PTPN22, LATS2, CYB561D1, CDKN1B, AGTPBP1, EGR1, AZIN2, RYBP, STK38, TGIF1, UBR4, PXN, GLIPR1L2, NDRG1,
ZBTB11, FLCN, FOXJ3, APP, ADAMTS6
